Organism: Homo sapiens
Source: Enrichr library RummaGEO DrugPerturbations 2025
Set type: genes differentially expressed after treatment with a drug or compound
Resource: https://rummageo.com/

Up-regulated or higher (281):
WASHC1, PIMREG, PADI2, CENPF, PCM1, FANCM, CBX6, TAS2R45, CFAP210, NMUR2, NRDE2, CES3, RGMA, BFSP1, POTEB3, TSPYL2, HOXB3, TSEN2, RIC8B, PTGR3, ZCCHC14, PSD3, NHLRC3, CATSPERG, CLEC4F,
HLA-DMB, CEP70, OPRL1, DMXL2, CDH12, ERICH4, SPDYE2, ZBED8, MS4A8, EPB41L5, H2BC21, SULT1C4, DYNC2H1, PIK3C2B, HOXB4, WDSUB1, MPEG1, ZEB2, PCDH18, LRRN1, YBEY, PAQR6, MBNL1, THSD4, HSPB3,
RPS14, FBXO3, NAPEPLD, NME5, HOXD4, ZNF132, RHBDL3, CLSTN1, GFAP, CC2D2A, ZNF835, ARPIN-AP3S2, HNRNPA1L2, CA14, STEAP2, VAX2, ELP4, H3C7, DOCK3, SULT1C3, CENPV, FTCDNL1, FAM229B, SLC2A4RG, SRGAP2,
TBC1D19, ZIC1, STEAP1, NSD2, PKNOX2, SLC25A23, GLI3, CRABP2, BMERB1, POU2F1, SLAIN1, KBTBD11, H2BC5, MYL2, GABRA3, SLC60A2, GLI2, LLGL1, SLC25A30, P2RX3, PDPN, CCDC167, CDH4, FCGR2A, RNF157,
IP6K3, EDN3, NUTM2A, MKI67, ZNF618, NOTCH2NLR, PRR5L, PRSS35, TSHZ3, NRCAM, AASDH, PIP4K2A, RFX4, PRR36, FIGNL1, RPS17, MED11, KIF18A, CELSR1, FRRS1L, PTPRS, TMEM200C, NEK3, H4C15, ZIM2,
NBPF26, EPB41L1, OCM, ATP6V1B1, SOX2, OLIG3, PNN, RAB6B, DOCK10, OSGEP, CEP131, ZFHX3, INCENP, BMP8B, SRRM4, PBK, FSD1L, NEUROG2, SKI, GPR171, ZBTB24, HNRNPH3, NAIP, LCTL, SPAG9,
SF3A2, ARNT2, TTLL7, FAM110B, MKRN1, CCDC85C, FNDC5, A2M, SPATC1L, RGPD2, LRRC37A2, PKP4, OSBPL5, MEPCE, CDKN2D, ZIC4, RPS25, AAMDC, TSHZ1, EPHB1, NACA, CCDC169-SOHLH2, LRIG1, TSPAN4, CTDSPL,
DPYSL5, RTL6, FSIP1, NRIP1, ABCC4, HOXD1, CHRDL1, ABCA3, SIGLEC10, GNPDA2, CNKSR3, SESTD1, RPS15, CFAP184, PRR15L, SIRPA, OR52L1, TARS3, CEP43, BTBD3, H2BC15, DRAXIN, APBA2, COQ7, KIF24,
RIMBP3C, RNF130, FBXO43, SLC25A26, IQCK, FYCO1, HOXB7, ARL6IP6, SPDYE13, PEG3, SEMA4D, ITGA1, SNAP91, ASRGL1, TRIM2, VSTM4, ACBD7, LIMCH1, FANCL, STBD1, ANKRD12, RASL11B, CERCAM, AMH, TMCO2,
ALKAL2, ITGA2, DNM1, LHCGR, PON1, ZNF717, FANCD2OS, CFH, SCUBE2, CHCHD2, SLC15A3, GSTM1, NUDT7, NPPA, ATOH8, BCO1, SOX3, NEK5, MYH7, NAALAD2, PTAR1, CIMAP1C, YJEFN3, HOXB8, TRERF1,
NUDT16, LAMP5, NME9, WNK3, UXS1, TAS2R4, WDR6, DAPK2, NPBWR2, H2BC9, ECT2L, BTBD18, PMF1-BGLAP, TCTN2, WWC1, ARHGAP11B, RPL18, MYBL1, SPA17, PITPNM3, CORO2B, SLC44A3, NNAT, ALG10B, HNRNPA1L3,
ATP5MJ, HNRNPA2B1, WASF3, DNER, MOB3B, TMEM170B

Down-regulated or lower (611):
AADAT, ABCA9, ABCD1, ABHD4, ABRAXAS2, ACE, ACOT1, ACSL3, ACSM1, ACTN4, ADAM19, ADAMTS1, ADAMTS3, ADAMTS4, ADGRF4, ADIPOR1, AFF4, AHR, AKR1C8, AKR1D1, ALDH1A2, ALKBH2, AMOTL1, ANGPT2, ANKRD30B,
ANKRD30BL, ANKRD7, ANO4, ANO9, ANXA3, APCDD1L, APLNR, APOBEC3C, APOL6, APPL1, AQP4, ARAP2, ARF1, ARHGAP23, ARHGAP29, ARHGAP40, ARHGEF15, ARHGEF3, ARID3B, ARL14, ARL14EPL, ASCL2, ASTL, ATP11C, ATP5MF-PTCD1,
ATXN1, AXDND1, B3GNT9, BAG3, BAZ1A, BCL2L1, BCL3, BCL6B, BET1L, BGN, BMPR2, BOK, BPNT2, BUB1B-PAK6, C10orf120, C11orf52, C14orf119, C14orf39, C17orf107, C1GALT1, C1orf210, C1QL2, C1QL3, C2orf78, C4orf50,
C5orf63, C6orf136, C8A, CACNG7, CALB1, CALD1, CAPNS1, CC2D2B, CCBE1, CCDC125, CCDC68, CCER1, CCNP, CD164, CDC42EP3, CDC50B, CDH15, CDK18, CEP170B, CEP85L, CGB2, CHPF, CHRND, CHST9, CLEC14A,
CLIC1, CNN2, CNOT11, CNOT7, CNST, COL24A1, COL6A1, COL6A2, COMT, COPA, CR1L, CRISP2, CRYBG2, CST1, CTAGE8, CTSF, CXCL5, CYB5A, CYP1B1, CYP26A1, CYP26B1, CYP4F22, CYP4V2, CYYR1, DCAF12L1,
DCAKD, DCLK3, DDA1, DEFB107B, DEFB125, DHCR7, DHX16, DLC1, DNAAF3, DNAJA4, DSCAM, DTNA, DUSP10, DUSP13A, DUSP5, DYTN, EDIL3, EGFLAM, EIF1AD, EIF2AK1, EIF3CL, ELL2, ENDOD1, EPB41L3, EPHA4,
EPHA6, EPHB4, EPOR, EPS8L2, ERVV-1, ESD, ESRP2, ESRRG, ETS1, ETS2, ETV5, EVA1C, EXOC3L2, F11R, F8A2, F8A3, FADS2, FAM184A, FAM222B, FAM241B, FAM91A1, FCGR3B, FDFT1, FERMT2, FGD5,
FGL1, FHL2, FLG, FLNA, FLNB, FLRT2, FLT1, FOXA2, FOXC1, FOXJ2, FOXQ1, FREM3, G6PC3, GAB3, GABBR1, GADD45B, GALNT6, GATA4, GATA6, GIMAP5, GIMAP6, GIPC2, GJB2, GMPR, GOLGA8S,
GPHB5, GPR108, GPR37, GPR42, GPR83, GPRC5D, GPSM3, GPX3, GRAMD2A, GRAP2, GRHL2, GRPR, GSC2, GSE1, HAS2, HEPHL1, HEY2, HIBADH, HID1, HIF1A, HLA-DPA1, HMCN1, HMGCR, HMGCS1, HR,
HRC, HRCT1, HRNR, HSD11B2, HYCC1, HYDIN, IDI1, IFNLR1, IGLON5, IGSF10, IGSF3, IHO1, IL13RA1, IL36R, IL5RA, IL6, INF2, INSIG1, INSL3, INSYN2B, IRF6, ITGA3, ITGA5, ITGB1, ITM2C,
ITPRID1, ITSN2, KANK1, KCNH8, KCNJ3, KCNJ5, KDF1, KDM4F, KDM7A, KDR, KLF18, KLF4, KLF7, KRT18, KRT3, KRT31, KRT33A, KRT5, KRT78, KRTAP4-9, KTN1, L3MBTL4, LAD1, LAMC2, LAPTM4B,
LASP1, LDLRAD4, LGALS1, LGR5, LIMK1, LIN7C, LLGL2, LPAR6, LRRC61, LRRC8A, LRRFIP1, LRRIQ3, LY6G6F, LZTS3, MACROH2A1, MAGEB17, MAGED2, MAP4K4, MAP9, MARVELD3, MAST4, MCAM, MCC, MCOLN3, MFAP4,
MFGE8, MGAT4B, MIDN, MKRN3, MLF2, MMP14, MMP15, MMP23B, MPZL1, MPZL3, MRC2, MRGPRX1, MRS2, MSN, MUC12, MUC19, MUC5AC, MYB, MYCT1, MYD88, MYO1D, MYO6, MYORG, MYOT, NAB2,
NBDY, NBPF3, NBPF6, NCS1, NDFIP2, NECAB1, NETO1, NEURL1B, NKX2-2, NOX3, NPFFR2, NPIPA8, NPR1, NSA2, NT5C2, NUDT12, OLFM2, OPCML, OR10G8, OR13G1, OR14A2, OR14K1, OR1C1, OR4D5, OR6F1,
OR6N2, OR6T1, OR6X1, OR8B12, OR8B4, OTX2, OXSM, P3H2, PAG1, PAQR5, PARP9, PATJ, PCDH10, PCDHA10, PCDHA9, PCDHB13, PCDHB8, PCDHGA10, PCDHGA11, PCDHGA3, PCSK2, PCSK7, PDE2A, PDPK1, PGAM4,
PGLYRP4, PIK3C2A, PIK3C2G, PIP4P2, PITX2, PKIG, PLAU, PLCD1, PLD6, PLEK, PLEKHH3, PLSCR2, PLXND1, PMEL, PNPLA3, PNPO, POM121L2, POMZP3, POPDC3, POTEC, POTEF, PPFIBP1, PPIB, PPL, PPP1R15A,
PPP3CC, PRAG1, PRH1, PRKAR1A, PRKCH, PRKD2, PRNP, PROCR, PRRT1B, PRRX1, PRSS22, PRSS58, PSG6, PTCHD1, PTER, PTGER3, PTGS2, PTH2R, PTK2B, PTP4A1, PTPN20, PTPN6, PVR, PXDC1, PXDN,
QNG1, RAB15, RAB17, RAB18, RALYL, RASEF, RASIP1, RBM47, REG1B, REP15, REPS2, RGL3, RHBG, RHOC, RIPOR1, RNF25, RPL9, RUBCNL, RWDD2B, RYR2, S100A11, S100A6, S1PR3, SACK1B, SAMD3,
SC5D, SCD, SCYGR10, SDR42E1, SEC24D, SELENOW, SEMA3A, SEMG1, SERINC3, SERPINA7, SERPINB6, SERPINE2, SH2D2A, SHC1, SHE, SHH, SIX6, SKIL, SLAMF1, SLC16A12, SLC16A13, SLC17A2, SLC17A9, SLC25A44, SLC2A3,
SLC32A1, SLC36A1, SLC39A1, SLC39A9, SLC4A11, SLC4A2, SLC8A2, SLC9A9, SLCO1C1, SLFN5, SLITRK3, SMAP2, SMCHD1, SMR3B, SNPH, SOS1, SOS2, SOX17, SOX4, SPANXN4, SPATS1, SPDYE17, SPIRE1, SPMIP8, SPRY1,
SPRY2, SPRY4, SPTA1, SPZ1, SRSF4, ST14, ST6GAL1, STAT6, STEAP1B, STK10, STK40, SYNE4, TAF11L11, TAGLN2, TCEAL5, TCEAL8, TES, TEX264, TFAP2C, TFEC, TFPI2, TGFB1, TGFB1I1, TGFBR2, THBD,
THSD7B, TIE1, TLK2, TM9SF4, TMBIM1, TMC5, TMC6, TMEM200B, TMEM26, TMEM37, TMEM92, TMIGD3, TNFSF14, TOR4A, TPM4, TRAF4, TRHDE, TRIM26, TRIM38, TRIM4, TRIM58, TRIM6-TRIM34, TRIM60, TRMT10C, TSKU,
TSPAN15, TSPAN8, TTC39A, TUBAL3, UBASH3B, UCN3, UGT2B28, UNC13D, UNC93A, USP18, USP53, VAMP7, VAV1, VCL, VGF, VWA5A, WDFY4, WDR44, WFDC2, WIPI1, YIPF2, ZBTB1, ZC3HAV1, ZMAT3, ZNF160,
ZNF208, ZNF251, ZNF275, ZNF311, ZNF320, ZNF354A, ZNF354C, ZNF367, ZNF469, ZNF480, ZNF528, ZNF560, ZNF568, ZNF572, ZNF585A, ZNF585B, ZNF597, ZNF600, ZNF614, ZNF615, ZNF641, ZNF662, ZNF677, ZNF697, ZNF718,
ZNF726, ZNF728, ZNF792, ZNF804A, ZNF804B, ZNF829, ZNF841, ZNF880, ZNG1E, ZNG1F, ZSWIM4

Gene list: GSE85880,GSE85881 4 V 2 TRETINOIN HUMAN
Study: GSE85880, GSE85881
